Organism: Homo sapiens
Source: Harmonizome dataset LINCS L1000 CMAP CRISPR Knockout Consensus Signatures
Set type: gene perturbation
Association: gene-gene associations by differential expression of gene A following perturbation of gene B
Measurement: gene expression by L1000 assay

Increased expression (249):
CXCL14, LYZ, TXNDC9, F13A1, YTHDF1, C1QA, ENO2, FABP7, PLA2G2A, APOD, C1QB, RHOB, SELENOP, AQP3, COPS7A, A2M, MS4A4A, TNFSF10, CD163, CCL13, TLK2, CEACAM6, CPVL, S100A8, H2AZ2,
HPGD, PEBP1, NRN1, FUCA1, PPP1R1A, MS4A6A, SPINK2, LAPTM4B, QKI, MCOLN1, CREBL2, PRDX2, CD74, CCL8, SPARCL1, PLTP, DNAJA3, PLP1, UBE2G2, STOM, SLC6A8, S100B, JCHAIN, RNASET2, TSLIG3A,
NTRK2, PRKAR2B, CXCL9, PYGL, MAOB, GLDC, S100A2, CASP10, COQ8A, EPHX1, REEP1, ATP6V0E2, CEACAM5, FKBP1B, DHDDS, LMO3, IDO1, TPD52, TMEM176B, CFH, SEMA4C, CD14, STEAP3, MLLT11, CYB5R1,
PRPF4, VAMP8, FCGR2B, HOXB7, VSIG4, PRKAR2A, AIF1, BZW2, DUOX2, JAG1, TENT5C, RNASE1, FCGR2A, FASTKD5, MAOA, CLCA4, CD209, ALDH5A1, AIM2, KCNJ15, PKIA, CPA3, FGL2, PLK2, FBP1,
LY96, AMD1, SNX10, TTC39A, RNASE6, RAPGEF2, G3BP1, SPINK5, CTSE, GRIA2, NSF, SERPINB4, IGFBP5, CCL18, GPX3, TSFM, NR4A2, PAK1IP1, TPM4, DHCR24, LSM5, SUSD4, CLCN3, AVPI1, KAZN,
YTHDF2, SH3BGR, IPO13, C2CD5, ZMAT3, CFD, KIF20A, TYROBP, HSD17B2, SNU13, FAM30A, RSAD2, IGFBP4, CTSS, CST3, SPCS3, ACKR3, MT1X, ZBTB18, PTPRZ1, H3-3B, FOXC1, TGFA, LYVE1, CLEC4A,
VPS28, CRK, KRT20, FBLN1, SOX10, SCNN1B, LARS1, NR2F6, CLU, MAFB, NAAA, VOPP1, FOLR2, HEY1, MARCKSL1, NPRL2, NDFIP1, AOC1, RNFT1, SPRING1, ISOC1, TMEM165, FAM162A, GARS1, TMEM164,
AFF1, CD93, HK2, PMP2, MAN1C1, RPP40, RDH14, TEX261, MRPL40, SOD2, DDX21, RET, SNRNP25, PNO1, RUNX1, SPOP, MAPT, L1CAM, GAP43, SHROOM2, VAMP2, SDAD1, PPT1, MUC4, CXCL12,
SORD, CCNB2, SSBP2, SERPINB3, SRPRB, TUBD1, TRIB2, PIM2, SHMT1, NEFH, EPHA4, CCDC86, AGL, RFC5, KIF21B, NPY1R, SLCO2B1, SLC25A14, COL4A2, GIMAP5, ZNF512B, ENOPH1, MAMLD1, THY1, NRIP3,
RNF144A, SUB1, UBA1, PPM1D, CRIP2, SUMO3, ARHGEF9, SAMHD1, MSRB1, BAG1, PUF60, KRT13, IGF2BP3, ASH2L, PGPEP1, TSPAN13, FCER1A, STARD7, LAPTM5, LST1, NNMT, HHEX, SFN, GTPBP8

Decreased expression (249):
DLK1, GRB7, ROBO1, KLK5, ZNF395, SNX7, UBR7, BTG1, SORL1, AMIGO2, PEG3, IL17RB, PTPRK, NT5E, EMX2, SGCE, COL1A2, GATA6, GSTA1, SERPINB2, AKR1C2, TNFAIP3, PCK1, SLC1A1, TMPRSS4,
CDC42, UXT, AZGP1, CDC42SE1, PAX5, BTF3P11, LGALS1, AKR1C3, TNNT1, EIF2S3, PCNA, PEG10, SLC75A1, YAP1, RAB11FIP2, HAT1, CES1, ADAM10, KLK8, AKR1C1, CXCL1, GAPDH, FGB, ZMYM2, OXTR,
FNDC3B, ADGRL2, KLK6, PRAME, MEIS2, E2F2, CDH2, EXPH5, SLC12A2, G6PD, TMEM100, MTMR11, GULP1, JMJD1C, TMC5, STK26, TYMS, POSTN, CNN3, MAGEA3, NR3C1, COL3A1, DLST, IRS2, ARID4A,
MACF1, ZNF83, SOX9, RIN2, TMEM135, PRTN3, WT1, SERPINB7, AGO3, TOM1L1, KLK10, PFKP, MXRA7, RORA, TUSC3, TGIF1, SHC1, ALDH1A1, PNN, AUTS2, NBEAL2, TRAF3IP2, DEFB1, STK10, PGC,
NEAT1, SERPINA6, TUT4, TAF1D, ALB, FXYD5, MYO6, GPC3, SEPTIN9, PAWR, CTSZ, FILIP1L, TESC, RCBTB2, GABRP, PKP2, CA12, ARHGAP29, SLC38A1, CXCL8, KRT18, MARCHF6, RDH11, SCGB2A1, PPIB,
AGT, GAB2, SEZ6L2, PGAP3, ATP10D, DIPK1A, LEPROT, FAM114A1, WIPF1, HSPA1A, GCH1, DDX10, CD19, TRAF3, KCTD12, NEBL, EDN1, FGFR3, TGFBI, FXR1, SRPX, PAEP, KLK11, SERPINA3, ERP44,
VASP, ARSJ, BLNK, WWTR1, IFT88, ANPEP, SLC35A3, P2RX5, FUT1, POLR1D, MRC2, ALDH6A1, SERPINA1, KRT7, KLF6, LINC00623, SWAP70, USP3, SP100, EPCAM, EMP3, ABAT, CLDND1, ARHGEF40, ADAM9,
TRIB3, CACNA1D, GPR37, MYL12B, CD34, UBE2S, CLIC3, YME1L1, RRAS2, UGT2B4, SLC7A11, HNRNPA0, CFTR, DAD1, BRINP3, KLK7, ZFC3H1, TSPAN12, GOLGA5, APH1A, PLCG2, EPHX2, MAGEA12, CLIC1, RNH1,
PHYH, ACYP1, GSTP1, SRC, SMAD7, HMGA1, GALC, COL5A2, PLCB3, BAX, SYNM, ERO1B, NQO1, LTA4H, SNCA, PELO, FBN2, MAGEA4, ARAP1, ST14, ZNF22, CREBZF, ARGLU1, RPP38, CXCR4,
MARK4, SLCO3A1, ANXA1, CD2AP, RECK, CCN2, ZNF410, FGG, EMP1, DKK1, ZNF415, VNN1, FOXD1, GALNT3, PENK, PCBP2, MYRF, SOS2, HEPH, AXL, RCBTB1, CPT1A, NNT, GDPD5

Set: FOS
FBJ murine osteosarcoma viral oncogene homolog. The Fos gene family consists of 4 members: FOS, FOSB, FOSL1, and FOSL2. These genes encode leucine zipper proteins that can dimerize with proteins of the JUN family, thereby forming the transcription factor complex AP-1. As such, the FOS proteins have been implicated as regulators of cell proliferation, differentiation, and transformation. In some cases, expression of the FOS gene has also been associated with apoptotic cell death. [provided by RefSeq, Jul 2008] (NCBI Entrez Gene Database, 2353)
Link: https://ncbi.nlm.nih.gov/gene/2353
